# Medroxyprogesterone acetate_J82

Organism: Homo sapiens
Source: Harmonizome dataset Tahoe Therapeutics Tahoe 100M Perturbation Atlas
Set type: drug perturbation
Association: gene-drug perturbation associations by differential expression of gene following drug perturbation
Measurement: gene expression by RNA-seq

Medroxyprogesterone acetate perturbation in J82 cell line (Tahoe Therapeutics)

Increased expression (100):
SERPINE1, FN1, PLOD2, CD44, PODXL, PGK1, LDHA, FLNB, MYH9, AKAP12, FLNA, ASAP1, EEF1G, ERBIN, ITGA3, PKM, PALM2AKAP2, FTH1, ZNF841, OSMR, PDIA3, POTEF, IGFBP3, GBE1, DCBLD2,
COL5A1, NAV2, ENO1, NAV1, HEG1, DST, PHLDB2, NCOR2, PTPN14, EGFR, FNDC3B, TEAD1, IMMP2L, GALNT18, ABCA1, ACTN1, ASPH, CD59, ACTG1, GAPDH, TANC2, MSN, SMURF2, BCL2L1, CCNL1,
SIPA1L3, SMAD3, L1CAM, LOXL2, DTNA, EEF2, ANXA5, PDLIM5, RBMS3, LOX, LAMC1, RAD51B, ANXA2, FAM120A, MCL1, THSD4, HIVEP3, MYCBP2, LIMCH1, GANAB, EFNA5, PTK2, CCND1, EIF4G2, FAT1,
MICAL2, RNF213, MT2A, FARP1, RAPH1, KPNA4, MAP4K4, AGAP1, MPRIP, ARID1A, DOCK5, TGM2, PICALM, MGAT5, TUBA1C, SFPQ, ERGIC1, HMGA1, ACER3, SH3RF1, ETS1, IL6ST, KDM4C, YEATS2, SMYD3

Decreased expression (100):
- FTL (ferritin light chain)
- HSPA5 (heat shock protein family A (Hsp70) member 5)
- HLA-B (major histocompatibility complex, class I, B)
- PTMA (prothymosin alpha)
- HSP90B1 (heat shock protein 90 beta family member 1)
- TMSB10 (thymosin beta 10)
- UGCG (UDP-glucose ceramide glucosyltransferase)
- TPT1 (tumor protein, translationally-controlled 1)
- TMSB4X (thymosin beta 4 X-linked)
- DLG1 (discs large MAGUK scaffold protein 1)
- ARL6IP1 (ARL6 interacting reticulophagy regulator 1)
- GOLGA4 (golgin A4)
- B2M (beta-2-microglobulin)
- SF3B2 (splicing factor 3b subunit 2)
- DEK (DEK proto-oncogene)
- S100A10 (S100 calcium binding protein A10)
- RPL12 (ribosomal protein L12)
- VIM (vimentin)
- ARFGEF2 (ARF guanine nucleotide exchange factor 2)
- MARCKS (myristoylated alanine rich protein kinase C substrate)
- RPS8 (ribosomal protein S8)
- YWHAB (tyrosine 3-monooxygenase/tryptophan 5-monooxygenase activation protein beta)
- HNRNPH1 (heterogeneous nuclear ribonucleoprotein H1)
- RBM39 (RNA binding motif protein 39)
- NPM1 (nucleophosmin 1)
- RPL35A (ribosomal protein L35a)
- IER3 (immediate early response 3)
- ARF4 (ARF GTPase 4)
- RLF (RLF zinc finger)
- ANKRD10 (ankyrin repeat domain 10)
- GNAS (GNAS complex locus)
- STAU1 (staufen double-stranded RNA binding protein 1)
- CALM2 (calmodulin 2)
- EIF1 (eukaryotic translation initiation factor 1)
- SQSTM1 (sequestosome 1)
- MORF4L2 (mortality factor 4 like 2)
- TAX1BP1 (Tax1 binding protein 1)
- CANX (calnexin)
- PLIN2 (perilipin 2)
- TGFB2 (transforming growth factor beta 2)
- YWHAZ (tyrosine 3-monooxygenase/tryptophan 5-monooxygenase activation protein zeta)
- SLC25A36 (solute carrier family 25 member 36)
- HMGB1 (high mobility group box 1)
- ZFP36L1 (ZFP36 like 1 zinc finger CCCH-type)
- JUN (Jun proto-oncogene, AP-1 transcription factor subunit)
- PLCB4 (phospholipase C beta 4)
- HSPH1 (heat shock protein family H (Hsp110) member 1)
- RPL26 (ribosomal protein L26)
- ABI3BP (ABI family member 3 binding protein)
- RPS24 (ribosomal protein S24)
- NOP58 (NOP58 ribonucleoprotein)
- TKT (transketolase)
- USP3 (ubiquitin specific peptidase 3)
- RPL19 (ribosomal protein L19)
- CXCL8 (C-X-C motif chemokine ligand 8)
- RPLP2 (ribosomal protein lateral stalk subunit P2)
- MT1X (metallothionein 1X)
- KMT2E (lysine methyltransferase 2E (inactive))
- TPD52 (tumor protein D52)
- RAD21 (RAD21 cohesin complex component)
- KPNB1 (karyopherin subunit beta 1)
- NAP1L1 (nucleosome assembly protein 1 like 1)
- DNAJA1 (DnaJ heat shock protein family (Hsp40) member A1)
- ARID4B (AT-rich interaction domain 4B)
- RPL34 (ribosomal protein L34)
- SERF2 (small EDRK-rich factor 2)
- RPL31 (ribosomal protein L31)
- TXNRD1 (thioredoxin reductase 1)
- COPB1 (coat protein complex I subunit beta 1)
- SUCO (SUN domain containing ossification factor)
- RPS3 (ribosomal protein S3)
- SRP54 (signal recognition particle 54)
- IFI6 (interferon alpha inducible protein 6)
- CALM1 (calmodulin 1)
- LMNA (lamin A/C)
- TMEM263 (transmembrane protein 263)
- UFM1 (ubiquitin fold modifier 1)
- NSD3 (nuclear receptor binding SET domain protein 3)
- PJA2 (praja ring finger ubiquitin ligase 2)
- KMT2C (lysine methyltransferase 2C)
- HMGB2 (high mobility group box 2)
- SEC31A (SEC31 homolog A, COPII component)
- S100A6 (S100 calcium binding protein A6)
- RNF168 (ring finger protein 168)
- KDM3A (lysine demethylase 3A)
- QKI (QKI, KH domain containing RNA binding)
- ZFAND3 (zinc finger AN1-type containing 3)
- CTSD (cathepsin D)
- RHEB (Ras homolog, mTORC1 binding)
- RPS19 (ribosomal protein S19)
- B4GALT5 (beta-1,4-galactosyltransferase 5)
- RPS6 (ribosomal protein S6)
- RPL32 (ribosomal protein L32)
- KRT18 (keratin 18)
- NOL7 (nucleolar protein 7)
- NIPBL (NIPBL cohesin loading factor)
- TOP2A (DNA topoisomerase II alpha)
- NPEPPS (aminopeptidase puromycin sensitive)
- ZCCHC7 (zinc finger CCHC-type containing 7)
- MYL12B (myosin light chain 12B)
